Organism: Homo sapiens
Source: Harmonizome dataset LINCS L1000 CMAP Signatures of Differentially Expressed Genes for Small Molecules
Set type: small molecule perturbation
Association: gene-small molecule associations by differential expression of gene following small molecule perturbation
Measurement: gene expression by L1000 assay

Increased expression (54):
- GFPT1 (glutamine--fructose-6-phosphate transaminase 1)
- ANK2 (ankyrin 2)
- GADD45A (growth arrest and DNA damage inducible alpha)
- WDR45 (WD repeat domain 45)
- HSPA13 (heat shock protein family A (Hsp70) member 13)
- RETREG1 (reticulophagy regulator 1)
- TFF1 (trefoil factor 1)
- MAP1LC3B (microtubule associated protein 1 light chain 3 beta)
- DNAJC12 (DnaJ heat shock protein family (Hsp40) member C12)
- SHMT2 (serine hydroxymethyltransferase 2)
- PYCR1 (pyrroline-5-carboxylate reductase 1)
- UAP1 (UDP-N-acetylglucosamine pyrophosphorylase 1)
- FADS1 (fatty acid desaturase 1)
- LARP6 (La ribonucleoprotein 6, translational regulator)
- MAFF (MAF bZIP transcription factor F)
- 1060P11.3
- PDGFRL (platelet derived growth factor receptor like)
- CHIC2 (cysteine rich hydrophobic domain 2)
- TRIB3 (tribbles pseudokinase 3)
- MMP1 (matrix metallopeptidase 1)
- XBP1 (X-box binding protein 1)
- NTRK2 (neurotrophic receptor tyrosine kinase 2)
- RABAC1 (Rab acceptor 1)
- INSIG1 (insulin induced gene 1)
- DDIT3 (DNA damage inducible transcript 3)
- SDF2L1 (stromal cell derived factor 2 like 1)
- GLRX (glutaredoxin)
- NFIL3 (nuclear factor, interleukin 3 regulated)
- GDF15 (growth differentiation factor 15)
- NUPR1 (nuclear protein 1, transcriptional regulator)
- PCK2 (phosphoenolpyruvate carboxykinase 2, mitochondrial)
- FKBP11 (FKBP prolyl isomerase 11)
- CTH (cystathionine gamma-lyase)
- PMAIP1 (phorbol-12-myristate-13-acetate-induced protein 1)
- WIPI1 (WD repeat domain, phosphoinositide interacting 1)
- NANS (N-acetylneuraminate synthase)
- NDRG1 (N-myc downstream regulated 1)
- DDIT4 (DNA damage inducible transcript 4)
- SEL1L3 (SEL1L family member 3)
- FHL2 (four and a half LIM domains 2)
- CXCL8 (C-X-C motif chemokine ligand 8)
- SAT1 (spermidine/spermine N1-acetyltransferase 1)
- SERP1 (stress associated endoplasmic reticulum protein 1)
- UFM1 (ubiquitin fold modifier 1)
- SOD2 (superoxide dismutase 2)
- ATF3 (activating transcription factor 3)
- HMOX1 (heme oxygenase 1)
- DNAJB9 (DnaJ heat shock protein family (Hsp40) member B9)
- YBX3 (Y-box binding protein 3)
- HERPUD1 (homocysteine inducible ER protein with ubiquitin like domain 1)
- SEC24D (SEC24 homolog D, COPII component)
- PDGFA (platelet derived growth factor subunit A)
- ISG20 (interferon stimulated exonuclease gene 20)
- SQSTM1 (sequestosome 1)

Decreased expression (14):
- AURKA (aurora kinase A)
- B3GNT1
- CCND1 (cyclin D1)
- CCNF (cyclin F)
- CD24 (CD24 molecule)
- CDK1 (cyclin dependent kinase 1)
- CLU (clusterin)
- DEFB1 (defensin beta 1)
- DKK1 (dickkopf Wnt signaling pathway inhibitor 1)
- FKBP1B (FKBP prolyl isomerase 1B)
- ICMT (isoprenylcysteine carboxyl methyltransferase)
- KLK11 (kallikrein related peptidase 11)
- MDFIC (MyoD family inhibitor domain containing)
- PRSS23 (serine protease 23)

Gene list: BRD-K10705233_GW405833 hydrochloride_A375_6.0_h_40.0_um
